Organism: Homo sapiens
Source: Enrichr library MCF7 Perturbations from GEO
Set type: genes differentially expressed in MCF7 cells after a perturbation
Resource: http://www.ncbi.nlm.nih.gov/geo/

Up-regulated or higher (277):
ACTG1, ADSL, AHSA1, AIMP2, AIRE, AKR1D1, ANXA2, ANXA2P1, APEX1, ASNSD1, ATIC, ATP1A1, ATP1B1, ATP5F1B, ATP5F1EP2, ATP5MC2, ATP5ME, ATP5MF, ATP6V0E1, BANF1, BHLHE40, BOLA2, BOP1, BTF3, C11ORF48,
C1QBP, CAMK2N1, CCND1, CDK4, CELSR2, CENPW, CFAP418, CHCHD10, CHCHD4, CIB1, CISD1, CLNS1A, CMSS1, COA1, COX6B1, COX7C, CRABP2, CSNK2B, CSTB, CYP1B1, DAD1, DARS1, DCTPP1, DDX21, DKC1,
DNAJA1, DNAJC8, DYNLL1, EBNA1BP2, EEF1B2, EEF1D, EIF3E, EIF3K, EIF4A1, EIF4H, ELP2, EMC4, EMG1, ENO1, EPAS1, ERAP2, F2R, FAU, FBL, FEN1, FTL, GABPB2, GAL, GALK1, GAPDH,
GINS2, GLRX5, GMNN, HACD2, HES1, HES4, HIF1A, HSP90AB1, HSPA1A, HSPE1, ID3, IER5, IFNGR1, IFT38, IL18, IMP4, IRS1, IRX3, ITGB5, ITIH5, JTB, KIF5C, KRT13, KRT19, KRT8,
LAD1, LAMTOR5, LDHA, LILRB3, LITAF, LOC613037, LYPD6B, MAOA, MARCKSL1, MCTS1, MLEC, MRPL14, MRPL15, MRPL17, MRPL21, MRPL36, MRPL41, MRPS23, MRPS24, MT1A, MT1X, MTSS1, MYC, NCOR2, NDUFA1,
NDUFAF2, NDUFB2, NDUFS5, NEDD8, NELFCD, NFE2L3, NHP2, NIFK, NLRP8, NME1, NME4, NOL7, NOP10, NOP56, NOTCH3, NPM3, NT5C3A, NUCLEOLIN, NXT1, ORC6, PA2G4, PABPN1, PARK7, PDCD4, PDCD7,
PFDN5, PHB1, POGK, POLE3, POLR2F, POLR2G, POLR2I, PRDX1, PRICKLE4, PRMT6, PSMB2, PSMB7, PSMC5, PSMG1, PTDSS1, PTRH2, PWP1, PYGL, RABEPK, RACK1, RBX1, RN7SL1, RPF2, RPL11, RPL12,
RPL13A, RPL14, RPL17, RPL19, RPL23AP64, RPL24, RPL27, RPL27A, RPL30, RPL35, RPL35A, RPL38, RPL39, RPL6, RPL7, RPLP2, RPP21, RPP40, RPS10, RPS12, RPS13, RPS15A, RPS16, RPS20, RPS21,
RPS25, RPS27, RPS27A, RPS3, RPS4X, RPS5, RPS6, RPS7, RPS9, RRS1, RSL1D1, S100A10, S100A9, S100P, SAPCD2, SARS1, SAT1, SCUBE2, SDC1, SEC11A, SEC61G, SERF2, SERPINA3, SF3B5, SLC16A12,
SLC5A6, SLC7A5, SLIRP, SNHG5, SNRPA1, SNRPD2, SNRPF, SNRPG, SOX9, SPOUT1, SQLE, SRM, SRPRB, SRSF2, SRSF9, SSR4, TAGLN2, TBCA, TFF1, TFPI, TIMM23, TMED9, TMEM109, TMEM205, TMEM258,
TMEM267, TMEM97, TOMM40, TPI1, TRIM37, TRMT112, TST, TUBA1A, TUFT1, TXN, TYMS, UQCRFS1, UQCRH, UQCRQ, USP3, UTP4, VDAC1, VKORC1, WASHC5, XBP1, XPNPEP3, XTBD1, YBX3, ZFP36L1, ZNF430,
ZNF511, ZNF549

Down-regulated or lower (323):
PEBP1, IRF2BPL, TSC22D2, RAB31, H3-3A, PALLD, COX5A, SLC75A1, DNMT1, RPS15, PPP6C, NCOA4, RAC1, MXD4, CAPN1, ITPR3, TOP2B, AMZ2, KLK6, KRT80, DAZAP2, MYO1B, DMC1, NONO, PFN1,
AARS1, RPS2, RPL13P5, CCNF, NDUFB11, FTH1P3, VEZF1, INPPL1, SMIM14, COBLL1, NDUFA3, SQSTM1, PRXL2A, PPP2R1A, GPX4, TMBIM4, PPP1CC, FAF2, TPD52L1, CXXC5, CCR6, LASP1, NBPF10, BSCL2, EGLN2,
UBE2M, CLIC3, NFKB1, HNRNPD, ARPC5, YWHAB, TMBIM6, CARM1, CALM1, PRRT3, HCFC1, DDX5, SEMA3C, SRP9, TOB1, AKT1, RAB5B, PRC1, INF2, SLC25A5, SLC9A1, FBP1, PLA2G10, TNFRSF12A, NQO1,
MYB, MYH9, HMGB2, CIRBP, UGCG, GDF15, CRIP2, COPA, SLC44A2, HDAC1, PSAP, HSP90AA1, BAG3, RPS11, JMJD8, TUBA1B, ACTB, NT5C2, IGF2R, GLA, CHURC1, RPLP1, TUBB4B, LPCAT1, FDFT1,
ESYT1, RBM14, RPL18, ATP6V1G1, AKR1C2, AZIN1, GID8, PDXK, COMMD3, MLPH, ZFP36, GHITM, MYL12A, PRR13, HSPB1, RPS6KB1, LGALS1, ACTN1, TSPAN13, UBC, PCBP1, GFRA1, DCPH1, TUBB3, MSH3,
LOC729603, DDB1, EEIG1, LXN, ACKR3, SCD, TGFBI, CLCN7, PEDS1, TMEM59, KYNU, DBNDD1, DHCR7, PGD, FAM120A, PSME4, KDELR1, MCM6, TM7SF2, TCF25, LFNG, CD81, PIEZO1, CA2, NIBAN2,
DHX15, EHD1, AMY1A, EZR, NUCB1, CTNNA1, BTG1, STARD10, EIF4G2, CTSD, TUBB, LAMA5, LDLR, MIF, EEF1A1, NRCAM, TBC1D9, TMEM64, NBPF9, PIK3R2, RPL23, GPR137, UGDH, GAK, CALM3,
GNS, MAPK3, RPL18A, AHCYL1, PRDX4, ZFP36L2, RPL41, YWHAH, FOXO3, ROCK2, EPN1, HMGN1, NCSTN, CYB5B, RPS19, CD24, TSKU, PRSS23, H2AC18, DCTN2, VPS37C, EIF2AK1, ZDHHC7, PPM1D, IGFBP5,
SLC38A1, EEF2, ECH1, WDR1, PTPRF, DIO2, CCDC6, RHOA, RPL8, FAM50A, CDC20, SMARCA4, SLC38A2, TKT, GLTP, PSMB6, INIP, VASN, RAB40C, ULK1, TMEM87A, ELF1, CDH1, MUC1, GATA3,
HMGN2, CCNI, H2AC20, HSP90B1, SEC61A1, PTMA, TENT5A, AKR1C3, CTDSP2, FOXC1, TPT1, EVL, PI4KA, FASN, SCNN1A, RPL9, NR2F2, TFAP2C, PLIN3, PLAAT3, TMSB10, YWHAQ, CAB39, ADAM15, PTTG1IP,
JUND, CCN5, PRKCD, ZNF217, VAMP8, PERP, PHPT1, SPINT2, RPL5, FAM120B, CUEDC1, GPRC5A, G6PD, PRPF8, GMFB, ALPP, TACSTD2, NET1, HDGFL3, MTPN, KHDRBS1, COX4I1, HMG20B, LRATD2, VPS51,
FADD, RPS6KB2, S100A11, WBP2, ROMO1, PAPSS2, TMEM179B, CTSH, SEPTIN9, DOP1B, CALM2, ATOSA, WFS1, APPBP2, THOC7, SPPL2A, PSMB1, ATRAID, ANKRD33, FOXA1, GNB1, RHBDF1, RCC2, OAZ1, CLIC1,
HNRNPA2B1, LRRC74BNL, LAMP1, CLIC4, PRSS8, RABGAP1, TRMT5, RHOD, PHLDA1, SLC44A4, BASP1, PSMA6, EEF1A2, SYTL2, CEBPB, MKRN1, CAV1, NCOA3, MYOF, IST1, GSE1, KPNB1, YWHAZ

Gene list: 1 μg/ml JAGGED1-FC GSE36051 mcf7:427
Study: GSE36051
